Organism: Homo sapiens
Source: CM4AI KOLF21J CRISPRi Gene Perturbation Atlas, Harmonizome

Up-regulated genes (188):
ABCB1, ACP4, ACP7, ACR, ADAMTSL5, ADCY5, AMBP, ANGPTL6, ANKMY1, APLN, APOC4, ASB4, ATP6V0D2, AUH, BIN2, BLOC1S6, BSX, BTC, C11orf91, C1orf105, C1orf146, C1QL2, C8G, CAPN8, CBLL1,
CCR6, CD300LF, CDK8, CEBPE, CERKL, CITED1, CKM, CMKLR1, COL3A1, CORIN, COX4I2, CPSF4L, CRYBB3, CXCR2, CYBB, DCAF12L2, DERPC, DHRS9, DMRTC1, DNAJC6, DSG3, EMILIN1, ERCC1, ESS2, EVPLL,
FAF2, FAM3C, FGL1, FNDC9, FOXS1, FPR1, GAGE10, GBP4, GIPC3, GJA9, GJB1, GLP2R, GLYATL1B, GNRH2, GOLGA6L4, GPR84, GYS2, H3-7, H4C13, H4C15, HAO2, HEATR9, HNF1B, HRCT1, HSD11B1,
IFI16, IFIT2, IL17B, IL17REL, INTS13, JCHAIN, KCNJ9, KLK7, LAMB4, LEP, LIME1, LMX1B, LRRC24, LRRC43, LTB4R2, LVRN, MAGEA12, METTL25, MMP1, MPP1, MS4A4E, MUC6, MYOM3, NAPSA, NCAM1,
NCAM2, NDC80, NES, NFIB, NOTCH2NLC, NPAS4, NPFF, NPHS2, NR1I3, NUTM2A, OLAH, OR13A1, OR14A2, OR1L8, OR2L2, OR6C4, OTOS, P2RY8, PCDHGB2, PECAM1, PIK3C2G, PITX3, PLTP, PNPLA1, POU3F2,
PRDM12, PRL, PRRX1, PRSS57, R3HDM4, RAET1E, RASGRF1, RBM44, RD3, RFPL3, RNF39, RTN4RL1, S100A3, SELE, SELENOT, SEMG1, SERPINB2, SERTM1, SGCG, SHOX, SIGLEC7, SLC22A14, SLC22A8, SLC39A12, SLC7A9,
SMIM5, SOWAHB, SOX14, SPAAR, SPAG4, SPATA25, SPATS1, SPICE1, SPRYD7, SRPK3, ST6GALNAC2, SYNGR4, TBX2, TBX3, TCN1, TECTB, TGM6, THRSP, TICAM1, TIGIT, TMEM238L, TMEM86B, TMOD4, TPBGL, TRIM15,
TTPA, TXNDC8, UXS1, VAX2, VCX3B, WIZ, YWHAB, ZAN, ZCCHC12, ZNF226, ZNF33B, ZNF560, ZNF648

Silenced gene: ZNF43
